# Ebf1 OE mouse GSE2192 sample 858

Organism: Mus musculus
Source: Enrichr library Gene Perturbations from GEO
Set type: genes differentially expressed after knockdown, knockout, mutation or overexpression of the named gene
Resource: http://www.ncbi.nlm.nih.gov/geo/

Up-regulated or higher (285):
Abhd5 Acbd6 Acly Aco2 Acsl1 Actg1 Adipor2 Agpat5 AI607873 Ak2 Aldoa Ank3 Anp32b Anxa8 Ap1ar Ap3s1 App Arf1 Arfgap2 Arhgdia Arl1 Arxes2 Asns Atf4 Atg12
Atg4b Atp1a1 Atp5f1a BC026585 BC094435 Bcl7c Bpnt2 Bsg Bzw1 Bzw2 Cand1 Carm1 Cask Cav1 Ccn5 Cct7 Cct8 Cd164 Cd63 Cdc42 Cdo1 Cfl1 Chtf8 Cog6 Col3a1
Col5a2 Col6a1 Col6a2 Col6a3 Copb2 Cox6a1 Cox7a2 Crtap Ctps1 Cul3 Cxcl12 D18ERTD232E Dcn Ddx21 Ddx39b Ddx3x Ddx51 Dffa Dlk1 Eef1a1 Egln1 Eid1 Eif1a Eif3c Eif4a1
Eif4a2 Eif5 Eno1b Erdr1x Ewsr1 Fabp5 Fam162a Fam98a Fbl Fbln2 Fkbp1a Fmr1 Fryl Fstl1 Fth1 Gapdh Gas5 Gas6 Gbp8 Ggta1 Ghr Cycs Gm10845 Gm11847 Gm5643
Gm6570 Gng5 Gpi1 Gsr Gys1 H19 H2-M1 Has2 Hdgf Hdlbp Hibadh Hif1a Hmgn1 Hnrnpa2b1 Hnrnpd Hnrnpm Hp Hprt1 Hsp90aa1 Hsp90b1 Hspa5 Hspa8 Hspa9 Hspd1 Hspe1
Hsph1 Idh2 Ifi202b Ifi204 Ifi211 Igf2 Il13ra1 Il1r1 Il6st Impdh2 Junb Lama4 Lamb1 Lamp2 Ldha LOC674800 Lrrc59 Ltbp4 Lum Mapk6 Mat2a Med27 Morf4l2 Msn Mt1
Mt2 Nap1l1 Ndrg1 Ndufb5 Nek6 Nek7 Nhp2 Nnmt Myc Nop56 Nop58 Npc2 Npepps Npm1 Nucleolin Nutf2 Id3 Osmr Oxct1 P2rx7 P4ha1 P4ha2 Pabpc1 Pabpc4 Pcbp1
Pcbp2 Pcdha11 Pcna Pdha1 Pdk1 Pfdn6 Pfkl Pgam1 Pgk1 Pgm2 Phb2 Phlda1 Pim3 Pkm Plpp3 Pnrc1 Postn Ppp1r14b Pros1 Psat1 Psma3 Ptbp3 Pten Ptges3 Ptpn1
Ptx3 Pmp22 Ran Ranbp1 Rasa3 Rbfox2 Rbm17 Rbm3 Rcl1 Rev3l Rhob Rnf19b Rpl13a Rpl21 Rpl23a Rpl27a-ps4 Rpl28 Rpl36a Rpl37 Rpl39l Rpl41 Rps18-ps6 Rps26 Rps27a Rps27rt
Rps28 Rrbp1 Rtraf Ruvbl2 S100a11 Saa3 Scarb1 Sec31a Serpina3g Serpina3n Serpinh1 Sf3a2 Slc1a5 Slc25a17 Slc2a1 Slc35e4 Slc44a1 Slirp Snrpa Snrpg Socs3 Xdh Sqle Srrt Srsf2
Stim1 Stip1 Sypl1 Tcf19 Tcta Timp1 Tmed2 Tmem250 Tmem45a Tnfrsf1a Tpi1 Tra2b Trim28 Trp53-ps Tspan4 Tuba1c Txn1 U2af2 Ube2s Uck2 Ugcg Usp25 Vars1 Wdr1 Wdr74
Wdr77 Wfdc12 Wfdc21 Xbp1 Ybx1 Ybx3 Ywhag Zfand5 Zfp36l1 Zfr2

Down-regulated or lower (315):
Skp1 Egln2 Zwint Scd1 Rpl19 Angptl4 Ugt1a10 Eif2s3x Polr2f Hspa1b Rnase4 Degs1 Ank Ywhab Tmed9 Etv4 Ctnnb1 Itpk1 Ddit4 Top1 Cbx6 Hsbp1 Ctsd Glmp Scp2 Ctdsp2
Rgs2 Rpl13 Rnf141 Brk1 Dstn Nfix Hpcal1 Rnh1 Tomm34 Lmo4 Hadh H2ac6 Tnip1 Ppp2r1b Rps23 Tbc1d1 Srp14 Ephx2 Cdk2ap2 Prnp Rbp1 Myl12a Rpl8 Rac1 Arpc1b
Tmem167 Igfbp4 Sec61b Gpr137b Gstp1 Chd4 Gstm1 Col4a1 Anapc16 Rps2 Cd81 Bud31 Mela S100a6 H2-Q7 Rras Ier2 Acat2 Itm2b Myh9 Rps3a1 Rab9 Tuba1a Gabarapl1 Atp5po
Arpc3 Tmsb10 Sesn1 H1f0 Nsa2 Rps7 Ubb Mrpl16 Cd34 Ptprn Svil Sdc4 Mcl1 Wls Trappc3 Map1lc3b Snrp1c-ps2 Laptm4a Pnp Cyba Rpl10 Rpl37a Rpl7a Smpd2 Tprg1l
Wbp1 Aox1 H6pd Tspo Sat1 Plin2 Rogdi Lpar1 Lgals1 Gas1 Ypel3 GM19491 Sms Rps6 Cebpd Lrrc8c Timp3 Ebp Bri3 Uqcc2 Pttg1ip Retn Utf1 Prpf6 Polr2g
Agtr2 Man2a1 Nudt9 Tpt1 Hsd17b11 Actb Sox4 Jund Mknk2 Rassf2 Ahcyl1 Hacd3 Stx5a Dnajb4 Ccnd3 Grina Col1a1 Gsn Rps19 Cript Dap Cast Tbc1d20 Gps1 Foxf2
Atp6v0e Capn1 Rpl3 Dusp1 Atraid Anxa1 C3 Fgfr2 Glrx3 Cpe Tbrg1 Scd2 Atp6v1e1 Naxe Pex11a Agt Nisch Igfbp6 Prdx4 Hsd11b1 Shc1 Prrx2 Rabac1 Sparcl1 Rpsa-ps10
Klf5 Fn1 Tspan9 Znrd2 2210419D22Rik 4833439L19Rik Sh3d19 Pde6d Ftl1-ps2 Hcfc1r1 Pnrc2 Cpt1a Ptma Six1 Angptl2 Gm11353 Gpc1 Serpinf1 Esd Ear2 Foxo3 Twist2 Itch Rhou Akr1b8
Ltbr Ets2 Fhdc1 Ear1 Sbds S100a4 Gpr137b-ps Errfi1 Hk1 Tspan31 Mrpl27 Stom Ptgr1 Smim14 Arf5 Ubc Col4a2 Dnm1 Osbpl5 S100a10 Rps3 Aoc3 Tcf7l1 Col1a2 Pnpla2
Kitl Anxa5 Lcn2 Rin2 Psap Mtch1 Lpin1 Pdcd4 Prdx1 Gstm3 Lrp1 Cstb Atox1 Pcolce Mcrip1 Rasl11b Akr1a1 Rps11 Tsc22d1 Csrp2 Prdx5 Bdnf Rpl18 Cltc Pgls Gaa
H2af-ps2 Thbs2 B2m Adarb1 Myl12b Cox7a2l Mfge8 Rplp1 Acaa2 Tpm1 Ndfip1 Vcan H3c11 Cryz Ramp2 Cited2 Cd24a Gm7676 GM20341 Rexo2 Anxa2 Bgn Cst3 Arhgef25 Rpl6
Thy1 Mcfd2 Dync1h1 Atp5f1e Mzt2 Rps16-ps2 Stmp1 Pdk4 Ly6a Idh1 Atp6v1g1 C4a Pcdhga10 Atp6v0d1 Ech1 Pdgfra Arln Rplp0 Ctla2a Txnip Arl6ip5 Emp1 Gm3724 Rhod Elob
Tpp1 Atp6v0c Ly6c1 Nfkbia Ppp2r1a Tmsb4x Etfb Rpl34 Fkbp5 Fkbp1b Id1 Arl2bp Cyp2f2

Study: GSE2192
